Gene list: Olanzapine
Species: Homo sapiens
Database: Enrichr library Proteomics Drug Atlas 2023
Set type: proteins whose abundance changes after treatment with a compound
Resource: https://www.nature.com/articles/s41587-022-01539-0

Up-regulated or higher (141):
LAPTM4A, FMNL3, TSPYL2, TMEM9, SATB1, SPATA2L, TMC4, ERCC1, HNRNPA1, ZNF777, ZWINT, HEXIM2, TTC38, CNTLN, BAIAP2, SINHCAF, PTTG1IP, SPTA1, SYN2, LIFR, DNAH6, RHBDF1, ATP8B3, PKHD1L1, MBP,
DAPK2, VIM, MTUS2, CCDC14, ELK3, ZUP1, MT2A, WNT10B, ZMYM6, RASSF3, CD63, MAPKBP1, SEC14L1, DNAJC22, BSDC1, COQ10B, TSPAN3, EPOP, AGRN, AEN, PPP1R15B, ZNF324, MYNN, PPIE, PPP1R11,
FOSL1, ENOX2, DCLK2, ZNF496, FRMPD3, ERRFI1, DERPC, COMMD6, SLC25A14, DUSP5, TMEM106C, ZNF276, ZRANB1, ZMYND19, PLPP3, PTPRD, TRAF5, PIP5K1A, MKNK2, ANAPC11, ZNHIT1, SH3D19, FOSL2, ALG10B, R3HCC1L,
UBE2A, HLA-F, TPST2, THAP1, CDCA3, ALDH3B1, F3, EGR1, ZNF335, FBRSL1, ITGB3BP, ZNF714, RUBCN, PROSER1, ODC1, ATP23, MLPH, ETS2, COX16, HOXB9, TSKU, DRC9, DNLZ, B4GALT2, KLF4,
CDC42EP1, DOCK11, TBC1D14, CDKN3, ZNF544, TRIB3, CNTRL, SH3RF2, LAMA3, RPL36A, PAH, PXMP4, PAFAH1B2, SYTL3, RUNX2, ETAA1, MTSS2, OTULIN, ITGA7, LTBR, MYRF, WDFY2, ZNF696, TTLL4, FAT4,
MYH15, CCN3, MPV17L2, RND3, ADM, CABLES2, TRDMT1, LAMB3, PDE3B, DEPDC7, TAF1A, MLF1, ZFHX3, UBTD1, ZNF362, SASH1

Down-regulated or lower (143):
ABCA12, ABHD3, ACOT8, ADCK5, ADIRF, AGAP1, AHI1, AMACR, ARHGEF6, ASAH1, ATP6V1F, AZGP1, BRD7, BTBD3, CCDC158, CCNDBP1, CLIC3, CLTA, COL6A3, COX5A, COX5B, CRY1, CRYL1, CYB5A, CYP27B1,
DDX60L, DHRS11, DMTF1, DNAL4, DRC4, DUSP7, EAF1, ECHS1, ENPP5, EPM2AIP1, EPN3, ERO1B, ETV6, FAM117B, FAM124A, FBXL15, FBXL20, FGGY, GADD45GIP1, GLRX, GPR108, GPR179, GSTM5, HECA, HES1,
HGH1, HPCAL4, IER3IP1, IFT70B, IGSF8, IL17RA, KDM4C, KIF27, KIRREL1, LAMA2, LGALS3, LRP6, LRRC58, MFHAS1, MIDN, MIEN1, MITD1, MRPL18, MRPS14, MRPS18A, MYH13, NAAA, NDOR1, NEU1, NOL3,
NOP10, NPRL2, NR4A2, OASL, OGG1, ORMDL1, PARD6G, PDP2, PEG10, PEX13, PIP, PITX1, PLA2G4B, PLD1, PLXNB1, PPP2R3C, PPP3R1, PPT1, PPTC7, PRAF2, PRMT6, PSMB10, PTRHD1, RAB27B, RALGAPA2,
RASSF7, REEP1, RNASET2, S100A14, SIRT3, SIX5, SLC9A6, SNRPF, SNX15, SP140, SPIRE2, STK17A, STX2, SUPT3H, SYTL1, TACSTD2, TAF10, TESC, TM7SF3, TMT1A, TMTC2, TOMM40L, TOMM5, TOX2, TTC39A,
TYSND1, UBAP1, UQCRH, USF1, VGF, VHL, WARS2, WDR19, YPEL5, ZBTB17, ZG16B, ZKSCAN4, ZNF226, ZNF250, ZNF451, ZNF524, ZNF627, ZSCAN31
